Gene list: GLA
Organism: Homo sapiens
Source: Harmonizome dataset LINCS L1000 CMAP CRISPR Knockout Consensus Signatures
Set type: gene perturbation
Association: gene-gene associations by differential expression of gene A following perturbation of gene B
Measurement: gene expression by L1000 assay
galactosidase, alpha. This gene encodes a homodimeric glycoprotein that hydrolyses the terminal alpha-galactosyl moieties from glycolipids and glycoproteins. This enzyme predominantly hydrolyzes ceramide trihexoside, and it can catalyze the hydrolysis of melibiose into galactose and glucose. A variety of mutations in this gene affect the synthesis, processing, and stability of this enzyme, which causes Fabry disease, a rare lysosomal storage disorder that results from a failure to catabolize alpha-D-galactosyl glycolipid moieties. [provided by RefSeq, Jul 2008] (NCBI Entrez Gene Database, 2717)
Link: https://ncbi.nlm.nih.gov/gene/2717

Increased expression (249):
RPS4Y1, EIF1AY, CRABP2, XPO7, STK10, KDM5D, S100A7, DIPK1A, ANKS1B, CD99, KRT14, PBX3, OXA1L, NID1, SRPX, EMX2, GSTA4, IGFBP2, MAGEA3, DSP, DDX3Y, ADD3, TP53I3, S100A10, NHS,
RHCG, USP9Y, SPTSSA, DERA, SPINK5, MBOAT7, PODXL, PLS3, IARS2, STC1, DAD1, LTA4H, WNK1, SLC47A1, AUTS2, BAX, FCGBP, CRYBG1, BBOX1, CHEK1, MAPKAPK2, SDC1, MAGEA12, S100A14, UBE2E3,
MOXD1, TYRP1, SYNE3, SH3YL1, RFTN1, ATP1A1, RRAS2, SFRP1, CA12, SERPINB2, AKR7A2, ANXA6, PEG10, SPARC, WDR26, KRT16, SMC6, GPHN, UBE2S, KLK5, NRN1, ACOX2, CEMIP, DSG1, PRSS12,
PDZK1IP1, TJP2, RORA, RNF167, KRT1, SCNN1A, CLDND1, EIF3M, PITX3, CALML3, SLC2A3, LRRC17, SH2B3, TFAP2C, ID3, EFNA1, CLCA2, TUBB2A, TTTY15, SPRY4, FERMT1, SLC12A1, NVL, TMED9, CTSV,
ADIPOR1, IMPDH2, IL27RA, BCHE, AOX1, EXOC5, KRT15, KRT5, CAPN2, DDOST, BPHL, RNH1, HDGF, GAS6, KRT6B, GCH1, HSD11B2, ROCK2, RGCC, CX3CR1, HIGD2A, CLIC3, SNAI2, AP2S1, ASS1,
IFITM2, SLC6A15, FGFR1, LY6D, CLCA1, CYP27B1, ALDH5A1, L1TD1, ITGA4, ELOVL4, RPL36AL, PRDX6, MME, DSC1, DENND2B, CLEC11A, UMOD, NELL2, SORL1, CAPRIN2, GYPC, SPOCK2, GAS2, PMCH, ALDH3A2,
PDLIM2, USP18, PRMT5, MEIS2, IFITM3, KLF6, EIF3F, TMCC2, ITGB7, DDIT3, CCL20, GSTT1, CD81, ZNF331, ESD, NOTCH3, CCNB1IP1, TIMM9, LORICRIN, LCK, AHCYL2, PRKD3, ROBO1, GGH, NBEAL2,
CTAG2, FLI1, BDKRB1, CES1, NETO2, LIG1, PHLDA2, THY1, MAGEA11, AHNAK, COL16A1, VSNL1, ITSN2, ATRAID, SPEN, SLC25A6, NPEPL1, CDH1, OVGP1, WASHC4, DIRAS3, GLRX5, TUBB2B, DSC2, SCFD1,
FCHSD2, HLA-DQA1, IFI16, LYPD3, CEP15, ABCA4, CXADR, SPRR1B, FKBP11, PLPP3, HAS2, POLR1D, POLR2L, LAPTM4A, ECI2, TOMM20, KRT6A, CCR2, PYCARD, CAD, CDC42EP3, PIEZO1, RAB25, PEG3, TNFRSF10B,
MUC16, PPP2R5E, ANGPT2, PTGER3, NEFM, CAMSAP2, CCNG1, SND1, EPS8, INAVA, VRK3, SELENBP1, SCML2, TNFRSF1A, SERPINB7, FMO1, CSRP2, TMEM255A, POLR3G, PRKD1, RADX, RIPK4, NOD2, TAC1

Decreased expression (250):
LYZ, PCNA, CXCL13, NNMT, TGM2, XIC, TSPAN13, S100P, SCGB2A2, AMIGO2, SLC38A1, AGR2, PROM1, ANXA3, DEFA4, SRC, ATP9A, TXNDC9, HPRT1, YTHDF1, AKR1C3, CYBB, C1QA, FUCA1, PPM1H,
AHR, WSB1, PHACTR2, GALNT7, EIF5A, SORBS1, SMC1A, TPD52, STK39, BZW2, S100A4, ALOX5, MT1M, KYNU, CP, TOB1, MAFB, YWHAB, DNAJA3, ANXA1, RGS13, UCP2, BASP1, TNFSF10, MAP7,
LTF, BIK, MMP7, MMP9, ACKR3, TCIM, CLC, KRT17, MGLL, SLC25A13, SH3BGRL, CUX1, CEACAM6, ZNF652, SRGN, BLTP2, CSRP1, LITAF, HS3ST1, HMGCS2, PDLIM3, H2BC5, TYROBP, RND3, TSEN2,
ADAMDEC1, NIBAN1, SLC1A3, MANSC1, IDO1, GPX2, PRSS21, ANKMY2, PLAAT3, CD163, LY75, DUSP3, CLU, C1QB, CEACAM8, SLPI, TRAPPC3, DDX42, PLA2G7, ALDH1A1, SNRPG, AKR1C2, DAPK1, SIGLEC15, COX7B,
PFKFB3, ATP8B1, MS4A4A, PLTP, UQCRQ, AKR1C1, PLOD2, CXCL9, PTP4A2, ALDH1A3, KCND3, ZBTB10, DYNLT3, HSD17B2, UPK1B, GUSBP3, RFC5, MAPT, BTBD3, PHYH, APOD, KDELR3, ENPP1, RARRES1, CPD,
MSANTD2, PDLIM5, BIRC3, CTSL, QKI, TCN1, H2AC8, CAMP, FADS3, PFDN4, PLBD1, GCNT3, VCAM1, IL1R1, TPD52L1, GGT1, GRIA2, SCARB2, VOPP1, NAA40, IFT20, MET, PMP22, AKAP7, PTPRN2,
SDC3, MLXIP, ACTR3, CITED2, CCNG2, LIMCH1, CPA3, IL18, RNASE1, FOXF1, ARID4B, ARMCX3, SOX9, SKAP2, RTN2, CRYAB, PLK2, IL6ST, ICA1, COX7A2, CFH, CYTL1, CTSS, SLC44A4, ARAP2,
MPHOSPH8, HAUS3, GLA, AXL, PTER, SOD2, NDFIP1, IFI6, HSPA14, PDPK1, MITF, SLC26A2, PFKP, COMMD3, PDE8B, GAREM1, SLCO2B1, CUEDC1, GSN, ADAM9, FAM222B, NCALD, PXDC1, SERPING1, GOLM1,
ANKRD10, SAMSN1, CD38, RIN2, ABCG1, RAB11FIP1, CTDSP2, ABCC3, ANXA4, TIMM8B, PRG2, TM4SF1, MYBPC1, CLGN, FOXO1, NR1H3, UGT2B28, LPAR1, RGS1, MCOLN1, SLCO1B3, CADM1, TPSAB1, CEACAM5, PPP1R9A,
PDP1, SEPHS2, TIMM17B, ATP2B2, NAT1, NAAA, CCL18, TRPS1, CIDEC, PRKCB, GRSF1, ALOX5AP, NMU, GALNT3, PLEKHF2, S100A12, NTS, CST3, HAVCR1, DCK, ABHD18, COL4A5, ZBTB38, ATP1A2, KIF3B
